Organism: Homo sapiens
Source: Harmonizome dataset LINCS L1000 CMAP Chemical Perturbation Consensus Signatures
Set type: small molecule perturbation
Association: gene-small molecule associations by differential expression of gene following small molecule perturbation
Measurement: gene expression by L1000 assay

Increased expression (285):
DLGAP5, ALKBH4, FAM174C, NDUFA3, PRDX2, APRT, NUBP2, TRMT61A, SHARPIN, URM1, RTL8C, RFC2, GAMT, CCDC51, CDK4, DTYMK, GSDMD, MRPL28, OSGEP, GPAA1, HSPA1A, ERGIC3, NCKIPSD, TNFRSF1A, MOSPD3,
DECR2, SLC39A4, MLST8, ACBD4, NAGPA, USP5, NABP2, ALG12, CPTP, FKBP2, DXO, SSNA1, APEH, ANK1, MUTYH, SLC11A2, SLC6A4, TP53, TIMM13, RRP9, SLC25A6, THOC6, NOS1, SLC52A2, ALDH3B1,
TAPBPL, FIS1, PARP3, PDZK1IP1, TACO1, TSR3, HDHD3, TPSD1, POLR2E, FARSA, BYSL, GRINA, ARFRP1, RIN1, FGF6, MRPS34, BBLN, BCL2L1, ERI3, RTL8A, EXOSC4, GFER, SRM, IVD, STK11,
COMMD4, LY6E, DRG2, UROS, G6PC3, NDUFS8, KLHDC3, TNFSF12, PTMS, FNDC4, TTLL12, EDF1, TRIM32, ZNF544, EEF1D, ELP5, SLC25A23, EPB41L1, VEGFB, TFAP4, AURKAIP1, METTL13, CDC42EP2, NAA10, HAAO,
PRKAR1B, FMNL1, NIPSNAP1, PSMB10, TUSC2, HCFC1R1, UBL4A, TNS4, MCAT, MYO19, LSM4, ALG3, P3H3, TBC1D22A, IDH3G, ARAP3, TNK1, DGAT1, BOK, KRT8, SNU13, BAD, DPM2, TSKU, ZNF358,
ADM2, LSM2, LGALS14, FASTKD4, POLM, MFNG, RFXANK, MECR, SPR, THOC5, ZNF324B, METTL1, GNRH2, MPG, TMC6, LPCAT3, PSME1, NDUFS7, PRKCG, PYCR3, FBXL6, HTR1D, PREB, GFUS, SDHAF1,
SNAPC2, TAF6L, TRIP10, FRS3, PTGES2, CYC1, TMEM177, C8orf33, ZNF771, PSKH1, TMEM222, PGM5, TMEM186, NTHL1, BST2, RITA1, RABEPK, OPLAH, ZNF76, CDC42EP1, DNPH1, MRPL24, DTX3, RCC1L, SEMA3B,
GNPDA1, BTBD2, PTGES, RNF126, SLC2A8, GSTM2, GEMIN4, APEX1, S100A3, U2AF2, TEDC2, FRMD1, WDR46, PPIL6, NYX, NDUFAF3, BATF, CHCHD3, TNFRSF10C, AGPAT2, WDR74, MRPL2, SPPL2B, PFN1, PDLIM1,
LILRB1, OBSCN, HDAC11, PPP2R2D, FKBP8, PUF60, GHSR, PMS2P5, RALB, TRMT2A, BOP1, PILRA, ZKSCAN3, SLC37A4, OTOF, MIIP, WNT6, LILRA1, TSEN34, IDUA, MYL9, ADORA1, RXRA, CLDN11, MRPS18A,
EIF3K, MYL5, ATP5MC2, LDOC1, RAB11FIP5, TLCD3A, R3HCC1, PNKP, PHLDA3, ITGA3, ARL2, EML3, FLRT2, CENPB, ANTKMT, ZNF576, SLC12A8, PFKM, ABHD8, PPP2R5D, BCAT2, ABHD11, MPDU1, ROGDI, LARS1,
CPVL, MPV17, CAVIN1, GBX1, AAAS, STYXL1, GRWD1, NLE1, PHB1, GJC2, ITPKA, CLPP, MYRF, TPI1, RPS6KB2, IRAK1, OXCT2, MRPS18B, PHLDB1, CARS2, ZNHIT2, TXNRD2, TMEM258, RRP7A, CXCR2,
SCRN1, MRPS2, EPHA4, MRTO4, PSME2, DPH2, AIF1, SORD, YWHAE, TMEM160

Decreased expression (229):
RO60, SEC24B, USP16, TASOR2, ANKRD12, PIKFYVE, RRN3, COPB1, GOLIM4, PANK3, MAN1A2, ANKRD49, ROCK1, SF3B1, ARHGAP5, PSMD12, SHANK2, RNF38, BLTP1, SPP1, DICER1, TP53BP2, C6orf62, RB1CC1, TAOK3,
DDX5, RBM26, SMC6, GGNBP2, MED23, BTAF1, NCOA3, GOLGA4, EIF4G2, SHOC2, TMED5, USP47, RANBP2, MORC3, ADNP2, MYCBP2, CA5B, PHKA2, ZC3H11A, COL1A2, PRP4K, PSME4, PKN2, ATAD2B, SETX,
FUBP1, CTR9, ZNF107, TRIM24, IGFBP5, ATRX, PNN, CCDC15, TOR1AIP1, SEL1L, TOPORS, PPP6R3, HNRNPA3, MAPK6, GOLGA8H, COL3A1, TVP23B, RBBP6, RSRC2, ZDHHC17, AKAP9, KCTD9, MAN1A1, CEP350, LARP7,
LIN7C, RCOR1, TOP2B, PIK3CA, RBM15, LRRC8B, GOLGA5, INSR, HSF2, CUL5, TARDBP, ACAP2, LRRC40, XYLT1, RUFY3, FAM13B, YPEL5, SENP5, KNTC1, CCNT2, TAX1BP1, COQ10B, FEM1C, NSUN6, CEP170,
DKFZP586I1420, FRYL, STAM2, CUL3, PDCD10, SREK1, COL21A1, DENND1B, TAF1D, RMC1, CCDC68, KTN1, EP400, RNF138, ZNF432, ATP6AP2, NUP58, SS18L1, DCAF13, TRIP4, NFASC, NHLRC2, ICE1, BPGM, ZCCHC8,
SEC63, DCP2, SPARCL1, BRWD1, REST, RNF6, TMEM41B, BCLAF1, DDX3X, JMJD1C, VAMP7, TRIM52, FAM184A, PAK2, ERLIN2, SLC39A6, RSBN1, FERMT2, EIF2AK3, TMX1, OGA, RAB3GAP2, NPTX2, AHCTF1, NR2C1,
RALGAPA1, SMARCA1, PCF11, BIRC2, ZNF10, NID2, GSTA4, GTF2B, PNISR, MARK3, FAF2, TNKS2, NSD3, MTSS1, KPNA6, BAZ1A, BTG1, CNOT6, VPS54, KATNIP, PIK3C2A, MIR22HG, TRAF6, RADX, C5,
MFAP3L, ZC3HAV1, VSTM4, MIA3, ZNF292, CCL8, GPATCH8, PPP1R2, ZNF273, SYF2, CALCOCO2, ZNF14, ARMCX5, YTHDC1, SIKE1, MBD4, ZBTB5, DYRK1A, COIL, DIP2C, MED17, TMEM87A, XPO1, CMKLR1, SYPL1,
DNAJB14, PCMTD2, ZBTB11, FNBP1L, A2M, EIF1, GNE, RAPGEF2, DHX40, USO1, VPS13C, MSL2, DHX29, SLC30A5, COL15A1, MCM9, PAPOLA, ZFC3H1, SLC6A16, SENP6, AKAP11, FGF9, ATP6V0A4, ZNF43, C14orf132,
NRXN3, UBE3A, EXT2, TOX3

Gene list: BRD-K97946004
